Organism: Homo sapiens
Source: Enrichr library Old CMAP
Set type: genes differentially expressed after treatment with a drug or compound
Resource: http://www.broadinstitute.org/cmap/

Up-regulated or higher (100):
EIF4G2, CYP2B7P, UBXN6, ADAP1, S100A8, ACTG2, PP14571, GTF2A1, TRIM66, CHRNG, CES3, ZMYND8, E2F1, SYBU, CCDC22, ADCK2, PER3, BTN2A1, SMG5, KRT17, CLCF1, BMP1, PLCB3, LRRC20, PDGFA,
EIF2AK1, MVD, TTLL5, CSPP1, GRIK5, INHBA, SIRT3, CD40, ITFG2, BTRC, SSX2IP, CYP2E1, GABRA2, CHPF2, OR12D2, ALDH4A1, LSM4, RSU1, BBS9, VASH1, RALGPS2, TSPAN31, GPR27, MTA1, ALKBH4,
IFIT1, NCKIPSD, KCNMB1, OAS1, TNFAIP1, AAGAB, ABCD1, BMERB1, TTLL3, SPTLC2, KAZALD1, KIR2DS1, NXPH4, BLTP1, ESR1, ERN2, STX7, QPCT, KCNG1, CEP164, ZNF710, ICOSLG, WWTR1, PIGC, KLF9,
FKBP1A, PTN, IRF9, HSF1, RPL10, FNDC3A, UBQLN4, ZNF576, DSCAM, SLC1A7, KCNS1, TMEM62, HLA-B, SLC8B1, S100A4, SNX13, COL5A2, IFI6, CLEC11A, PTPN14, SP110, INKA2, PRRG4, ALCAM, CIC

Down-regulated or lower (100):
PCNX4 ILK SACS FBXO5 ARHGEF10L TPRA1 RHBDF2 BCCIP TAF5L GTPBP6 GLCE LINC00115 CHPF ZNF675 EGLN3 AP1AR PEX26 PKD2 TAF15 CASP6 ASAP2 THNSL1 REV3L LOC441453 NPY1R
SPATA7 ERO1A TMEM39B RINT1 TSPAN1 TOPORS GUF1 ZNF124 RCOR3 CYP27B1 CILK1 QTRT2 FOXM1 DNAJC3 SLC6A14 GBE1 ZC3H12A MEIS3P1 PYGB TESK2 ATP13A2 MID1IP1 PIGH FANCF KPTN
ZNRD2 CDK5 ZNF267 ASPSCR1 PKN1 YEATS2 RBM42 MAP3K20 ADGRA3 MKNK2 RASSF1 ARMC7 MRM1 ITPKC CLN6 PRRG1 MED24 SSR3 TEX30 NUAK1 NUDT6 FAM114A2 FHOD1 EFHC1 TANC2
ZNF273 CCDC170 GATAD2A RAI14 SLC2A6 MATCAP2 DDX31 APOO DNM1 SNIP1 PLCG2 BAK1 COQ6 F8 PTOV1 MECR TRNAU1AP LMNB1 MOGS BCORL1 CEMIP2 MOK XPNPEP3 RNF141 MYO1D

Gene set: hydrocortisone-5284
